# Abiraterone acetate_hTERT-HPNE

Organism: Homo sapiens
Source: Harmonizome dataset Tahoe Therapeutics Tahoe 100M Perturbation Atlas
Set type: drug perturbation
Association: gene-drug perturbation associations by differential expression of gene following drug perturbation
Measurement: gene expression by RNA-seq

Abiraterone acetate perturbation in hTERT-HPNE cell line (Tahoe Therapeutics)

Increased expression (100):
VIM TMSB10 NDRG1 HSP90B1 KCNMA1 HLA-B RPL35A RPS6 RPL34 FTL MMAB MT2A CALR RPS12 RPS8 TPT1 RPL37A RPL23 B2M RPLP1 ADM AKAP12 ACTG1 GBE1 EIF1
BNIP3L RPS3 FTH1 RPL26 FMNL2 FAM13A RPL11 RPS19 SRRM2 LOC112694756 EEF2 PTMA GREM1 RPL12 HLA-C RPL17-C18orf32 NAV2 LGALS1 COL6A2 RPS27 GOLGA4 TM4SF1 RPL37 TRIO RPL9
HLA-A RACK1 RPL31 ENO1 YBX1 RPLP0 RPL13A UGCG RPS14 MYH9 RPS17 TTC3 MMP12 RPL27 RPLP2 PRRC2C HILPDA S100A6 REV3L RAB6A RPS20 FGFR1 SEPTIN9 ENO2 ERO1A
IGF2 RPS16 RPS25 RPS27A RBPJ NACA KTN1 RAI1 RPL36 JARID2 SLC2A3 RPS21 RPL5 HNRNPH1 S100A9 RPL32 SRSF11 LMNA MXI1 ANKRD11 AFF3 RPL19 RPS13 GNAS STC2

Decreased expression (100):
COL6A3, GAPDH, CD44, INHBA, ADGRB3, NALF1, FNDC3B, PRKG1, PDE3A, EMP1, EXT1, MYO10, SMAD3, TFPI, PITPNC1, PLOD2, MMP1, ASPH, RAI14, DCBLD2, RFX8, LAMC1, HMGA2, PALM2AKAP2, ITGA2,
ARHGAP24, CALD1, PHLDA1, OXR1, AKAP13, PDE4D, SOD2, GLIS3, ANKRD28, VCL, ZEB1, MAML2, SLIT2, SGIP1, VMP1, COL4A1, NAV1, PDE8A, ANO6, MAP1B, EGFR, FRMD4A, SASH1, MAP4K4, COL5A3,
SIPA1L1, OSMR, PDGFRB, LIMS1, SEPTIN11, CAV1, AHNAK, ELL2, NR3C1, RUNX1, NOTCH2, ATP13A3, VPS13B, KLF12, FN1, SPRED1, PDE4B, CCDC102B, SPRED2, FBN1, LOX, ZSWIM6, NRP1, COL1A2, EBF1,
WNT5A, FOXP1, STC1, ATP2B1, STARD13, PLPP3, CPA6, CLTC, TEAD1, CHSY3, CREB3L2, PRRX1, LTBP1, DIAPH2, DLG1, TXNIP, PPFIBP1, ETV6, CCND1, NABP1, MBD5, ROBO1, BCAS3, ARHGAP31, AKT3
